# CPC006 MCF7 24H-BRD-K56343971-10.0

Organism: Homo sapiens
Source: Enrichr library LINCS L1000 Chem Pert
Set type: genes differentially expressed after treatment with a drug or compound
Resource: https://clue.io/

Up-regulated or higher (64):
ABCD3, ABCF2, ADH5, AMDHD2, ASRGL1, ATP2B2, BHLHE40, BLCAP, BTF3P11, C2CD5, CAP2, CBLL1, CCDC92, CCL18, CCL5, CEP68, CLU, COX7A2, COX7B, CRYZ, CTSL, DBP, DHTKD1, DNAJC16, DPT,
EDA2R, ENSA, EXD3, GABBR2, GCAT, HCK, HMOX1, HSPA1A, IMPG1, ITCH, KLHL9, KRT5, LHCGR, MIA2, MTCL1, NPHP4, NR4A3, PDGFRL, PLXDC1, PODXL, PPP2R5D, PROS1, PRR14, PRX, RFPL2,
RFX1, RGS5, RIMS2, SLC25A13, SLC30A10, SLC38A6, SMC3, SMYD3, SNCA, SPPL2B, STK10, TMEM106C, TRIM13, TXNRD1

Down-regulated or lower (12):
COX7C, FGF18, EED, EXT2, CCL19, DRAM1, GMNN, DAXX, CLPX, CA12, FLJ11292, BFSP2
